Set: IDH2
Organism: Homo sapiens
Source: Harmonizome dataset LINCS L1000 CMAP CRISPR Knockout Consensus Signatures
Set type: gene perturbation
Association: gene-gene associations by differential expression of gene A following perturbation of gene B
Measurement: gene expression by L1000 assay
isocitrate dehydrogenase 2 (NADP+), mitochondrial. Isocitrate dehydrogenases catalyze the oxidative decarboxylation of isocitrate to 2-oxoglutarate. These enzymes belong to two distinct subclasses, one of which utilizes NAD(+) as the electron acceptor and the other NADP(+). Five isocitrate dehydrogenases have been reported: three NAD(+)-dependent isocitrate dehydrogenases, which localize to the mitochondrial matrix, and two NADP(+)-dependent isocitrate dehydrogenases, one of which is mitochondrial and the other predominantly cytosolic. Each NADP(+)-dependent isozyme is a homodimer. The protein encoded by this gene is the NADP(+)-dependent isocitrate dehydrogenase found in the mitochondria. It plays a role in intermediary metabolism and energy production. This protein may tightly associate or interact with the pyruvate dehydrogenase complex. Alternative splicing results in multiple transcript variants. [provided by RefSeq, Feb 2014] (NCBI Entrez Gene Database, 3418)
Link: https://ncbi.nlm.nih.gov/gene/3418

Increased expression (250):
TXNDC9 CDC42 SPINT2 ID3 PPP2R3C FABP7 FERMT1 CDCA4 BIRC5 PUF60 MMP12 RPA3 CDH1 STEAP1 PCNA NUP37 SIVA1 RLIG1 MAL RGS10 COMMD8 ALG5 SDHAF3 ID1 CYB5A
NUSAP1 LAGE3 GPX2 BPHL HTRA1 PLK1 IDH2 VAMP8 CKS2 MRPL17 CRIP1 S100A7 RBM3 CEMIP POLR1D DCXR XPO7 FGFR3 ENOPH1 UFM1 CLEC11A SMC1A EAF2 NEBL CCDC85B
GSTT1 POLE2 MRPL23 LSM7 HOPX COQ8A RRM1 SERPINB9 ICA1 POLR2L GLTP TALDO1 IMPA2 AHCY SEPHS1 DHFR SH3YL1 CRYBG1 RFC2 CBR3 POLE3 SNRPG IFITM1 CSTA GTPBP8
HMGB3 ASF1B RUBCNL RMI1 TUBB2A VBP1 HILPDA UBE2E3 GMDS ASH2L LSM3 PWP1 IFT52 LTF ADD3 VRK1 EVL GLRX5 DNMT3B MAGT1 PSME1 JPT1 PLEKHJ1 MAP2K6 AMD1
TPRKB MRPL57 AK4 CCNA2 RFC3 NAT1 FZD5 LIPT1 ARL3 ESD LSM2 ITGAE SLC4A4 RPP40 RARRES1 SYNE2 GTF3A BBOX1 CETN2 TSPAN6 GGCT LTBP1 H2AX COPS4 ASNSD1
HPRT1 HPF1 ITGB3BP UNG TMPO RAB25 EIF4EBP1 GMFG CRYL1 DNTT PSMD13 NMB NUCKS1 LEFTY1 RDH11 CDH3 ANAPC15 ACTA2 PSPH GATD3 MRPS16 POLR2I CHPT1 MSMO1 PIH1D1
H1-10 DDX11 NUDT15 KRT20 PLPBP LXN OLFM4 TUBA1A PLIN3 DCUN1D4 LGR4 SNRPF RBBP8 PSMA3 PAFAH1B3 PRIM1 SKIC8 PEBP1 TBX2 HS3ST1 UBE2C ARL6IP1 MXRA8 DIRAS3 RNH1
ORC4 ARPC3 GLB1L2 FKBP3 THYN1 DLGAP5 DARS1 GSTZ1 GINS2 MCM6 L1TD1 LTA4H ZNF443 SLIRP APIP SDC1 NUP85 ASRGL1 GUCY2C TMEM14B HMGB1 OAZ1 THOC7 NOX1 LARS1
POP5 POLR2G COX16 ZCCHC10 LSR GATC SMARCD2 ADK TRIAP1 PI3 LST1 GDI2 RWDD1 SCD AMACR SIGIRR SLC3A1 CCNB2 COG7 SKAP2 HELLS IGFBP2 SRPX2 CASP6 TRMT2B
HAPLN1 COXFA4L2 KLK6 CENPX EXOSC8 MPO TMT1A HAMP HAL RPL36 CHKB RPIA GSTO1 NSL1 ARID4A CEP15 KAZN RNASEH2A IFITM2 FXYD2 LGR5 ANKRD49 POLB DDHD2 DPEP1

Decreased expression (249):
MAGEA3, HSPA1A, NEAT1, GPNMB, IRS2, SUPV3L1, SCGB2A2, CADM1, SERPINB2, KANK1, SIK1, ARID4B, ATF3, AHR, GNG11, LGALS3BP, CD55, NIT1, PRAME, GADD45A, MAGEA12, HSPB8, PPFIA1, KDM5D, RTN2,
CFB, ADAMTS1, NTRK2, MYRF, BEX1, RGS5, GABARAPL1, RPS4Y1, MN1, AGAP1, MMP2, MET, APOD, OGT, KIF5B, DYNLL1, MAN2A1, ITPRID2, HK2, COL4A1, ASS1, TIPARP, HMOX1, VWF, BCHE,
NID1, RNASE1, MFAP5, CHGB, DUSP1, SERPINB8, DST, PRRC2C, TPP2, CITED2, CLEC2B, C3, DDR2, ARHGEF2, GSN, SHC1, SH3BP4, MVP, SHOX2, SCGB1D2, SLC7A11, IGF2R, COL4A5, C1QA, SLC2A6,
HECA, DAAM2, GBA1LP, ACADVL, SNAI2, EPHA3, ARNT2, MGLL, TYMP, ACSL1, AKAP8, RBPMS, EIF1AY, CTSA, MLPH, DUSP10, INPP4B, GNAS, GFPT1, ADCY9, MYH9, APOB, RNF19B, MACF1, MLLT11,
AZGP1, HSPA9, BIRC2, TRIO, CAMSAP2, FABP4, PPP2CB, IGF2BP3, DUSP5, RHOBTB3, REEP1, GTPBP2, FOXF2, PILRB, RRAGD, BEX4, TLE4, TNFRSF21, LAMP1, DUSP4, JMJD1C, CPB1, NIBAN1, MTUS1, TNFSF4,
SPATA20, WT1, RC3H2, ARHGAP17, RUNX3, PTPRK, MARCHF6, RAB5B, IRS1, TRIP6, POGK, ALAS1, PFDN2, CALCOCO1, IL1B, PER1, TPBG, ZFP36, RAI14, GATA6, WASL, NBPF10, GAB2, CD163, CD93,
JMJD6, ADH1B, ARID5B, YTHDF1, NOTCH2, STAT6, LYST, MEIS2, RBCK1, MAP1LC3B, WDR26, BASP1, TNIK, PDE2A, APOLD1, KLF9, BCL2L2, UBAP2L, ZSWIM8, SMAD7, BRD4, H2BC5, ZNF512B, TLN1, CHAC1,
BTG3, LPIN1, ZCCHC14, DYRK2, PLXNB2, CDK17, PEA15, ZFAND5, TGFBI, ADARB1, RGS16, TWIST1, DYNC1LI2, BECN1, KLHDC10, NFE2L1, MPDZ, ATP9A, PICALM, PEG10, CBLB, INHBA, GOLGB1, BAZ2B, JAK1,
CBS, TP53BP2, SLC39A8, FHL1, CD63, DMXL2, SFRP1, SERPING1, DOCK9, ANO1, ATP6V1C1, MYOF, NCSTN, DCBLD2, MMP19, USP21, KLF4, GRIA2, AKAP13, IL7R, GREM1, CXCL10, TENM3, SASH1, BAG3,
IL6, FRS2, IFI27, STC2, PBXIP1, DPYSL3, VASP, EPB41L3, CX3CR1, FBXL7, NEO1, DESI1, TPSAB1, COL4A2, TRIB3, MAPK8IP3, COLEC12, FOSL2, MYC, ABCF1, IFI44L, PARP8, BEX3, GSTA1
